Organism: Homo sapiens
Source: CM4AI KOLF21J CRISPRi Gene Perturbation Atlas, Harmonizome

Up-regulated genes (228):
ACAN, ACOX2, ACTL8, ACVRL1, ADAM29, ADH1A, AGTR1, ALOX5AP, ANXA13, APOL6, APOLTP, ART4, ASB9, ATOH8, BHLHE40, BLTP2, BPIFC, BTNL3, C15orf62, C1QTNF8, C20orf144, C3orf22, C9orf57, CALCRL, CALHM2,
CAMK2A, CAMKV, CARD18, CCDC158, CCDC198, CD70, CEACAM20, CELF6, CEP131, CHRNA1, CHRND, CIMIP5, CLDN2, CLEC14A, CLEC1A, CLEC6A, CLUL1, COL4A4, CST11, CTNNBL1, CXorf58, CYP3A43, CYTH2, DIABLO, DMRT1,
DNAI7, DOCK7, DRC5, DSG3, DUSP29, EDN3, EFCAB9, EFNA5, ELOVL7, EPCIP, ERI1, EXOC3L4, FAM167A, FAM184B, FAM90A24, FCMR, FCN3, FGF18, FMNL2, FMO3, FN3KRP, FOLR1, FOXP3, GABRA6, GALR3,
GATA2, GGT5, GIMAP2, GJB6, GNAI2, GOLGA8T, GPATCH2, GPR55, GPT, GRAP, GUCY2D, GYPB, HEPH, HES2, HIGD1C, HKDC1, HPX, HTR1B, IL17D, IL22RA1, IL24, INCA1, INSL3, IRAG2, ISL1,
ITGAD, IYD, JMY, KCNRG, KCNV1, KLF5, KLHL6, KLRK1, LCN12, LECT2, LILRA6, LMOD3, LRRC1, LTA, LVRN, LY6G5C, LY6H, MAG, MAGEB17, MAGEB2, MAMLD1, MGAM2, MISP, MRC1, MSLN,
MUC20, NAIP, NCK2, NECTIN4, NEUROD1, NIM1K, NLRP3, NR1I3, NUDT1, NUTM1, NUTM2G, OR2A25, OR2AG1, OR2AT4, OR52A5, OR5V1, OSGIN1, OTOP1, OTOS, P2RX2, PARL, PCDHA6, PEX1, PHLDB2, PKD2L1,
PLCH2, PLN, PMP2, PNRC1, POU2AF2, PRRX1, PSMA8, PUM3, RASD2, REELD1, RHOJ, RIMBP3C, RNF112, RP1, RPS6KA2, RUFY1, SAG, SAPCD1, SAXO3, SCART1, SCGB1A1, SCN2B, SERPINA10, SGMS2, SH2D1B,
SH2D6, SH2D7, SH3TC1, SHISA3, SLC15A5, SLC22A24, SLC22A7, SLC22A9, SLC26A11, SLX4, SMPD1, SPDYC, SPHK1, STXBP4, STYXL2, SYBU, SYCP2, TAL2, TBC1D3B, TEX52, TGM1, TGM6, THRSP, THTPA, TLDC2,
TM4SF1, TMEM131L, TMEM31, TMEM45B, TNFSF9, TNR, TPTE, TREH, TRIM15, TRIM75, TSPO, TSSK4, UGT2A1, UPK3A, UPP1, VIT, VMO1, VN1R2, VWA7, VXN, WNK2, WNT10B, ZBTB42, ZC3H11A, ZIC5,
ZMYM2, ZNF596, ZNF660-ZNF197

Silenced gene: EGR2
